BRD-K64517075_-666_HA1E_6.0_h_10.0_um
Homo sapiens, Harmonizome dataset LINCS L1000 CMAP Signatures of Differentially Expressed Genes for Small Molecules

Set type: small molecule perturbation
Association: gene-small molecule associations by differential expression of gene following small molecule perturbation
Measurement: gene expression by L1000 assay

Increased expression (79):
1060P11.3, ABI1, AGTR1, ANKRD10, BHLHE41, CAPG, CARHSP1, CARMIL1, CASP7, CCL20, CCNG2, CD55, CDKN1A, CEBPB, CFB, CHIC2, CLIC1, COXFA4L2, CSGALNACT1, CXCL1, CXCL6, CXCL8, DCN, DDIT4, DNAJB9,
DUSP3, DUSP4, DUSP6, GFPT1, GLRX, HERPUD1, HES1, HGF, HK2, HMGA1, HMOX1, HSPA6, IDS, IGF2BP3, IGFBP7, KAZN, KCNJ2, KLF4, MAP7, MCL1, MT1F, MT1H, MTA1, MTHFD2, NDRG1,
NPC1, NR4A2, ODC1, OSMR, PCSK1, PDGFA, PDGFRA, PPFIBP1, PPP1R15A, QPCT, RARRES1, S100P, SEL1L3, SERP1, SLC16A3, SLC38A2, SLCO4A1, SNHG32, SOD2, STC1, STC2, TBX2, TCIM, TM4SF1, TMEM45A,
TNFAIP2, TNFAIP6, XBP1, YME1L1

Decreased expression (42):
ACSL3, AKR1C3, CBR1, CELF2, CHMP6, CXCL12, DIDO1, DLD, ENPP2, FAM117A, FBLN1, FST, GADD45B, GPR183, HLA-DPB1, HLA-DQA1, HOMER2, HOXA5, HPGD, IKZF1, IL2RA, KLHL9, MATN2, MRPL16, MTSS1,
NAT1, NQO1, OLFM4, PDGFD, POSTN, SAMSN1, SLC5A6, SNRNP25, THBS1, TIMM8B, TIMP3, TP53I3, TUBB2A, TUBB3, TUBB6, TXNDC9, ZW10
